Organism: Homo sapiens
Source: Harmonizome dataset Tahoe Therapeutics Tahoe 100M Perturbation Atlas
Set type: drug perturbation
Association: gene-drug perturbation associations by differential expression of gene following drug perturbation
Measurement: gene expression by RNA-seq

Increased expression (100):
ASPH, NDRG1, AKAP12, GBE1, TRIO, KCNMA1, FNDC3B, ATP2B1, NTN4, POTEF, MAP4K4, PTK2, FN1, CRIM1, ABCA1, VEGFC, CD109, NRP1, GRB10, LTBP1, PITPNC1, VEGFA, HIVEP2, MYOF, RICTOR,
TBC1D8, DST, RNF145, PHLDA1, CD55, TPM3, ESYT2, ENO2, EPS8, HIPK2, ITGA1, PPFIBP1, HERC4, NPAS2, NR3C1, STC2, P4HA1, NRIP1, FAM13A, TANC2, SIRT1, SMAD3, ELL2, ZFP36L1, RASAL2,
UBA6, AFDN, PLIN2, SYT1, RAI14, LAMC1, ATP2B4, SPATS2L, TFPI, COPA, KCNQ5, RNF213, RERE, ERO1A, TMEM156, TXNIP, ATXN1, KMT2E, ZNF638, MRPS6, SVIL, MACF1, PKM, MBNL1, PLEKHA5,
DDX60, NAV2, MYH9, MAP4K3, FOSB, ANKRD28, AGPAT4, WWTR1, FLNB, MLPH, PRRC2C, SPAG9, LIMCH1, ITGA2, GPC6, GALNT2, LRRFIP1, RUNX1, FOSL1, RAD51B, EZR, FHIT, HMGA2, SYNE2, ARHGAP21

Decreased expression (100):
PTGS2 CYP1B1 SQSTM1 NRG1 GAPDH HSPA5 NAMPT CANX CXCL8 HLA-B TPT1 RPS24 VCL PTMA ARF1 TMSB4X LRRC23 ARL6IP1 TFPI2 CALU SOD2 CRK HSP90B1 RPL26 RACK1
HIF1A IRF2BP2 AEBP2 AHR RABGEF1 S100A6 GOLT1B RAB1A RPL31 SLC5A3 RASSF8 RPL12 EREG FAM20C YWHAE SEC31A INTS6 HDLBP TMEM263 PHF3 NCOA7 LOX GNAS RAD21 MARCHF6
ARID4B TMSB10 BLZF1 SPDYA NFE2L2 BZW1 HNRNPH1 EIF1 RPL37 DNAJA1 RPL34 EIF2AK3 MMP13 NT5C2 RPS20 SFTPA2 COG5 AHRR OSMR TAF1D IER3 HNRNPA2B1 ACSL4 RPLP0 DDX5
LOC112694756 TFRC CDK13 POLR2A RPS21 TM9SF3 AGO3 RPS25 PLEKHB2 RRBP1 ARPC2 CLINT1 RPLP1 P4HA2 GFPT1 HSPH1 CTNND1 SF3B1 RTN3 CCDC138 RPS5 RPL38 ZNF217 SERPINE2 CNOT2

Gene set: Aliskiren_SW 900
Aliskiren perturbation in SW 900 cell line (Tahoe Therapeutics)
